# PDPK1 knockdown 96h PC3

Organism: Homo sapiens
Source: Enrichr library L1000 Kinase and GPCR Perturbations
Set type: genes differentially expressed after knockdown, knockout, mutation or overexpression of the named gene
Resource: https://clue.io/

Up-regulated or higher (300):
CCDC30, TCF4, CEP164, SCAMP5, PSG1, YY2, SMIM14, SGPL1, SSTR5, ZNF137P, POLR3C, CYP2C19, RAP1GAP, CD248, SYN2, MFSD11, SLC24A2, ATAT1, NUDT7, GABRB2, SIRT5, FN3K, GPR21, KRT37, PRR34,
SBNO1, CPNE6, POU2AF1, RPL27, WNT1, LOC100093698, MTCL2, WNT6, STAB1, CNOT4, IL23A, IRGQ, LRRC37BP1, CRX, PPP1R3D, EIF2S2, GPR15, SLC6A5, N4BP3, SLC14A2, CBLB, TMEM177, ETV3, FLJ42627, GCKR,
SSTR3, ACVR1, FTH1P5, ZBTB7A, SCN2B, NT5M, NPHP1, CYTH1, CACNA1I, CCDC85C, CDK5RAP3, ULK4, OR3A1, LINC01565, NEUROD2, FBXO4, IER3, NKX3-1, ATG13, CARS1, ZBTB10, CADM3, SCIN, PEX5L, NCOA3,
TMEM165, CACNA1E, NPY6RP, MED6, LSP1, KIR2DL4, CTNNA3, KIAA1614, COX7A1, PBXIP1, UCP1, AGGF1, SEC14L5, FBXL18, MMP24, TCP10L3, HP, TBC1D29P, KIR3DS1, DYM, KATNIP, DNAJA4, NOS1, LOC729164, ZNF235,
UBE2K, RXFP3, FNDC11, HTR1E, TMEM143, ALAS1, WASHC5, SUSD5, CES1, ALKBH4, PTGS2, MAP2K7, RNF185, RLBP1, MEAK7, MTNR1B, HESX1, OR10H3, PDGFD, CCZ1, CCND1, BTNL3, VEGFB, SCN8A, GNG13,
LSS, SCN3B, EPB41L4A-DT, DNAI4, KRTAP2-4, SAYSD1, MRE11, PSG11, HPS1, LUZP4, KHDRBS2, IFNA17, SCNM1, EFCC1, SPSB3, HAUS3, GJD2, BTRC, GPR31, PHOX2B, C9ORF38, WDTC1, SLC49A3, KRT32, ST7,
HEPH, HECW1, ING2, MZT2B, KRT19P2, CNTNAP1, LYPLA2, TRIM46, ADAM15, CSH1, FOXE3, SEMA7A, GGA3, H2AC4, CLEC16A, YWHAH-AS1, IGKV1-5, ESR2, QPCTL, DNAL4, GPR3, SLC12A5, KLRB1, IL6, ARAF,
MOGAT2, HMCES, FASN, DENND6B, GLRA1, GMEB2, ACHE, RGS6, CCDC33, UBQLN4, FLJ11710, ZNF446, SRCAP, TUBG2, OR7A17, PRDM11, EDA, EAPP, PGRMC2, DDR1-DT, BNIP2, HTR6, CTIF, ZNF154, C1QTNF1,
GLB1L, FRMD8, FEZ2, CARD14, MPP3, RHPN1-AS1, NPFFR1, NKAIN1, WDR13, DNAH2, RWDD3, GABRR2, RECQL5, RYK, SNRNP35, PCDHB1, FSTL4, IL1RAPL2, KCNA1, ADRA2B, RNF122, GID8, INTS3, GPKOW, NCR2,
GFAP, COX7A2, CHRNE, HDLBP, ADGRB3, OR10C1, RNPS1, RPS20, ARFGEF1, AQP1, FSCN2, ZNF611, GNAT1, IGF1R, CAAP1, ZNF335, SMG6, PTPRB, AMELY, NYX, SYT12, KRTAP5-9, ZNF329, SEC24D, LENEP,
TBR1, PDE4C, HOXD11, GP6, DRC3, SBF1, ASCL3, CRYBB2P1, CCDC87, SQSTM1, YIF1B, HOXA5, CORT, GJB4, KLHL25, MIP, COPE, TP53I11, GFOD1, LOC730227, ZNF721, NAGK, PRKY, KCNA2, NEK11,
SLC28A2, DNAH9, ATPAF2, DNAAF11, AVPR1B, IRF2BP1, C1orf216, ELOC, RRH, SLC5A5, WBP4, DOCK9, RALA, ST3GAL5, THRB, WSB1, LINC02249, TBX10, MAP2K5, AKAP6, GAD2, HECTD3, ZDHHC3, GNAT2, ZIC4

Down-regulated or lower (300):
MTRR, SLC35B1, COQ9, HMG20B, ZNF484, CLPTM1, DEFB126, KIF2C, DICER1, PAX3, OTUD7B, ZNF442, EXOC5, MERTK, HERC4, ASIP, FBL, ACOXL, HS3ST3B1, PPP2R5A, ANKRD36BP2, CLPP, SOD3, ZNF174, TLE4,
ARHGAP11A, CYRIB, EEF1G, ELOA2, MRPS16, GNRHR, TRPC6, RARS2, ZSCAN12, ADRA1A, WDCP, AP1B1, PDPR, RRN3P1, ZBTB33, OR3A2, RRP9, SLC36A1, GHSR, RRP1B, RAD21L1, TLL1, RPS18, ZNF234, CT62,
NIN, CCNB2, LIFR, KCNH6, PRODH2, NCAPH, NKX6-1, USP34, SPATA31C2, HABP4, LOC100287483, ZPR1P1, POGZ, TIGD6, LINC00837, EZH2, ANKRD7, EEF1A1, KIFBP, RPL37, ADRB1, IL36A, TMOD2, RERE, DTNB,
GSC2, STAMBPL1, TOP2A, XYLB, PLAA, CHAF1B, THAP9, CPAP, POLR3D, NAA15, HNF4A, SLC5A6, H4C13, RPS6, SP140, PCDHA2, HTR7, MCTS1, CEP97, PRIM2, PKD2L2, SOX1, TIMP1, CLEC4E, AP4S1,
PGRMC1, RPS10, CCAR2, MMP16, HADHA, RIF1, IRF3, IFT54, MTHFD1, LOC1720, ADAM3A, FASTKD2, PCDHB17P, TRMT44, SMO, CDH8, MLL4, CROCCP3, SNTB2, HNF1B, H1-1, TXNRD3, FCAR, PSMC3, ORC6,
NRG2, CHMP4A, SUV39H2, ATXN7L1, WFDC8, TRPC7, QSER1, RPLP0, RPS24, FMO1, BMP3, PPIA, H2AC15, MIIP, H3-4, BUB1, RAD51D, SAA3P, SAXO6, SERPIND1, FCGR1A, NOL12, CMTM6, RPL24, PKNOX2,
ABHD3, HJURP, UBE4B, IMPG1, IL4, CACTIN, ADAM7, AURKA, POLR1E, AP1G1, RAB40A, AQP2, DFFB, FIRRM, KIF25-AS1, VAMP3, RASSF4, POLR1F, TSSK1B, PDX1, IFNB1, NUP205, WDR3, KCMF1, SEMA3D,
NCOR1, APTX, KIF22, RAB9BP1, ADAMTS7, RO60, RPL41, C16orf95, ARSD, FNDC8, AHCYL1, RPL39, CD320, MON2, CAD, YOD1, RFX3, TAS2R13, CEP55, MAGEB4, CATSPERB, BTBD7, IRGC, RPL23A, NOL9,
AKAP5, FOLH1, RPS14, MAP3K12, GADD45GIP1, METAP2, LOC220077, PBRM1, GABARAP, NF2, NEUROD4, ZBTB32, L2HGDH, WDR77, SRPK1, EXOG, CFAP43, FOXM1, EDDM3A, COL18A1, ABCF2, PRLR, PAX1, ASMT, PHF1,
LDHAL6B, RPL7A, PRM2, RPAP1, TAS2R4, DERL1, TNP2, ACOX1, CLDN14, MRPL19, AGO1, AGTR2, MRM2, SYCP2, PPARA, PGK2, TRAPPC3, TEX264, DHX57, DUS2, ZNF23, OR7A10, HNRNPA3P1, CEACAM3, CDH20,
ARL3, SLC25A31, DEPDC1, ADCY10, TACSTD2, MTTP, IL12RB1, THNSL1, GIMAP4, LBR, IGHA1, STAG1, DNM1, KIF2A, MFAP3, NPHS2, HLA-B, RPS29, MAPK3, OPRM1, RAD54L2, PSPN, DCAKD, CACNA1B, CDH5,
BIRC2, ABCC8, LOC646934, PMPCB, XPO6, BRCA1, MAN1A2, DUX4L8, DDX28, ATG3, RPL30, TIMM9, DTWD1, ZNF282, ZNF480, GEMIN4, THAP11, OR2F2, DDB2, TNFRSF11A, CEP72, CENPI, ZNF41, ORC5, ALDH7A1
